Gene set: cefsulodin
Species: Homo sapiens
Database: Harmonizome dataset LINCS L1000 CMAP Chemical Perturbation Consensus Signatures
Set type: small molecule perturbation
Association: gene-small molecule associations by differential expression of gene following small molecule perturbation
Measurement: gene expression by L1000 assay

Increased expression (6):
MAP7 RPS4Y1 SLC22A2 ATP7A ALDH8A1 ZMYM2

Decreased expression (6):
- GNA11 (G protein subunit alpha 11)
- CDC42 (cell division cycle 42)
- TNFAIP2 (TNF alpha induced protein 2)
- GSTZ1 (glutathione S-transferase zeta 1)
- ZBTB16 (zinc finger and BTB domain containing 16)
- LEP (leptin)
